PLX4032 DB05238 human GSE24862 sample 2568
Homo sapiens, Enrichr library Drug Perturbations from GEO

Study: GSE24862
Set type: genes differentially expressed after treatment with a drug or compound
Resource: http://www.ncbi.nlm.nih.gov/geo/

Up-regulated or higher (281):
TET1, ELAVL2, RUFY3, PEX12, ANKRD20A2P, NADK2, E2F8, ANGPT1, TMEM144, LOC101928673, ANKRD26, GBP2, OSGEPL1, ZHX2, HMMR, H2BC8, ARRDC4, STARD5, C4orf33, IDH1, EPHB3, IFT70B, TGFBR3, H3C12, FAM229B,
ANKRD7, BAMBI, LOC100130876, ARMCX1, ZNF608, NMRAL2P, MIR145, CYRIA, GASK1B, KSR1, FAM161A, MKS1, ZNF397, NREP, H2AC25, ABCB6, H1-6, RNF141, TAS2R4, CCDC171, ZNF221, HSPA4L, ALX1, GREM1, CDC25B,
ZBED8, ANKRD20A3P, ZSCAN30, CEP126, B3GNT7, P2RX7, DUSP19, MIR181B2, HOXC10, FSTL4, FHIP1A, DLEU1, HLF, MAP1A, DPP4, RBMY2EP, ZNF718, ROPN1, LOC100049716, ZNF33B, TRAF3IP2, H2AC17, KIAA0513, RTP3, CAMKK1,
ZNF619, ASF1A, SSBP2, GPD1L, FRK, TNFRSF19, FLJ43315, CMKLR2, NHLRC1, FAT4, ADCY10P1, PARP11, SMAD6, ZNF705A, VIT, FIGN, ID2, BTN3A3, MEIS2, PTCD2, STAT2, LOC81691, ABCC2, ABHD18, PPARGC1A,
ACTR3C, TMT1A, TLCD4, BRCA1, TUBB2B, LOC339803, RNASEL, ZMYM5, SMPX, TRIM16L, ZNF546, IFIT5, KANK4, LRRC37B, EYA1, GDPGP1, MIR519B, SUGT1P1, ARMCX4, DET1, FBXO16, PIK3C2B, ARHGAP20, LIPG, FAR2P1,
HIBCH, PCBP3, RBBP9, GSTA4, ANKRD20A4P, PLD1, MAFB, LDB1, TNFRSF9, ERMARD, BCL2L11, NPY4R, GPRC5B, MRAS, TP53, BBS5, SUOX, C14orf93, ZNF10, ZNF248, POLA2, ALPK1, BBS4, LRRC74BNL, GNAO1,
PIK3R3, RBM43, TMEM100, ZNF660, ZSCAN31, SMAD1, SAXO6, ZNF404, LOC100287896, PCDH18, POTEC, CCNG1, ASB5, LMOD1, ZNF345, NR0B1, FZD2, UNC5C, CRISPLD2, HSPA1L, C5orf34, SNORD82, ZMYM3, H2BC15, H2BP1,
ZNF138, H4C16, PIK3R1, POLR1HASP, EHHADH, CEP162, MSC, AKR1B10, CCDC77, CDKN2C, MTUS1, GAS6-AS1, KBTBD7, SNORD27, ZNF845, MEF2C, AOPEP, DCLRE1A, SNORD59A, LIAS, GPCPD1, NOX4, KLHL27, NLGN1, PDGFRB,
CHAC1, AMZ2P1, FAXDC2, FBXO32, TIAM2, ELAPOR2, WDR17, H2BC21, C12orf60, MEIS1, PPP1R3C, RAB30, TSC22D3, PAX6, GLI1, KCNH1, ALG6, ADHFE1, ZBTB20, ARHGAP28, PCYT1B, AJUBA, PARP9, DDB2, FAM111B,
ABCD2, KLHL3, TXNIP, BMF, SNORD116-21, TMEM81, MYLIP, KIT, H1-1, ALMS1P1, PAGR1, FAM227A, EPB41, TAS2R20, KLRC3, SLC25A27, WDR91, CLTCL1, PCK2, ZNF114, ID3, SLC38A3, ARMCX2, TNS2, IFIT1,
EEPD1, PLCD4, ZNF431, TOB1, PTCH1, CD24, CFAP418, CLHC1, HSD17B6, RAB29, PRIMPOL, VEGFD, PUS10, CDC23, SLC22A5, OCR1, LINC00312, TSPAN2, C8orf44, SLC2A12, SESN3, INHBE, IFIT2, SLC38A4, DACT1,
LOC100131860, CA8, IRAK1BP1, CNKSR3, BCL9, TPD52L1

Down-regulated or lower (318):
ABL2, ACP7, ADAMTS1, ADAMTS6, AEN, AGO2, AKAP12, AMIGO2, AMOTL1, AMPD3, ANGPTL4, ANKRD1, AREG, ARHGAP22, ARHGAP24, ARID3B, ARNT2, ARSJ, ATP2B1, B3GNT2, B3GNT5, BACH1, BCAR3, BCL10, BCL2A1,
BCL2L1, BHLHE40, BICD1, BLID, BNC1, C2CD2, C3orf52, C6orf141, CAPRIN2, CARD10, CASP4, CASTOR1, CCN1, CCN2, CD274, CDC14A, CDC42EP2, CDK17, CDKN1A, CELF2, CEMIP2, CEP170, CEP170P1, CHIC2, CHST11,
CLCF1, CLDN1, CORO2B, CPEB4, CSRNP1, CXCL8, DAW1, DCSTAMP, DDX21, DKK1, DOT1L, DUSP1, DUSP4, DUSP5, DUSP6, DUSP7, E2F7, EFL1, EFL1P1, EGR1, EGR2, EGR3, EHD1, EIF5A2, ELK3,
EMP1, ENTPD7, EPAS1, EPHA2, EPN2, ERRFI1, ETS1, ETV1, ETV4, ETV5, ETV6, EVA1A, F2RL1, F3, FAM3C, FGF8, FHL2, FLI1, FMNL2, FOLH1, FOSL1, FOXD1, GCH1, GEM, GFPT2,
GPAT3, GPR132, GRB14, HAS2, HBEGF, HIPK3, HIVEP1, HIVEP2, HIVEP3, HK2, HMGA2, HOMER1, HPCAL1, HTR7, IER2, IER3, IFFO2, IGHA2, IL11, IL12A, IL1B, IL1RAPL1, IL4R, IL6, INHBA,
IRAK2, IRF2BPL, IRF4, ITGA2, ITGB8, ITPRIP, JUN, KCNN4, KDM7A, KIF21B, KLF12, KLF5, KLF6, KPNA4, KRT18, KRT34, KRTAP1-1, KRTAP10-11, KRTAP2-3, KYNU, LDLR, LHFPL2, LIF, LIFR, LINC00189,
LINC00917, LINC02901, LINC02915, LIPH, LOC100133106, LONRF2, LPXN, LRCH1, LRRC8C, LYAR, MAFF, MAMLD1, MAP2K3, MAP3K5, MB21D2, MCL1, MCTP1, MEAK7, MEDAG, MFSD2A, MICAL2, MIR221, MIR29A, MLPH, MMP1,
MMP3, MPV17L, MSANTD3, MTAP, MYADM, MYC, MYCNOS, MYEOV, NAB2, NABP1, NAMPT, NAV3, NCEH1, NEDD4L, NEK10, NET1, NFKBIZ, NIPAL1, NPAS2, NR4A2, NRIP1, NT5E, OR1F2P, OSMR, PAG1,
PDCD1LG2, PDGFA, PDP1, PHC2, PHLDA1, PHLDA2, PITPNC1, PLAU, PLAUR, PLK3, PMEPA1, PNP, PPP1R15A, PRKCD, PRSS22, PTHLH, PTPN12, PTPRE, PXN, RAC2, RAET1E, RAP1GAP2, RAPH1, RASA2, RASA3,
RASSF8, REP15, RGMB, RGS17, RGS4, RICTOR, RIPK2, RND3, RPGR, RUNX1, RUSC2, SACK1G, SAMD4A, SAT1, SCHIP1, SDC4, SDCCAG8, SEC14L2, SEMA7A, SERPINB2, SERPINB8, SERPINB9, SESTD1, SH2B3, SH3RF1,
SH3TC2, SHB, SHC4, SINHCAF, SLC16A6, SLC20A1, SLC25A37, SLC2A14, SLC2A3, SLC35F2, SLC4A7, SLITRK6, SMAGP, SMOX, SMURF1, SMURF2, SOCS6, SOWAHC, SPHK1, SPRED1, SPRED2, SPRY2, SPRY4, SPSB1, SRGAP1,
STAMBPL1, STARD13, STC1, STK10, STK17A, STK17B, STK40, STX1A, TAF4B, TBC1D10A, TBC1D8, TET3, TM4SF1, TMCC3, TMEM156, TMEM229B, TMEM87B, TNFRSF10B, TNFRSF10D, TNFSF15, TOP1, TPBG, TRIM55, TRIM8, TSPAN14,
TUT7, UAP1, UBALD2, UBASH3B, UCN2, UGCG, UPP1, USP12, USP53, VEGFA, WDFY2, WNK4, WWTR1, XKRX, ZBTB21, ZBTB42, ZFP69B, ZSWIM6
